CPC002 HA1E 24H-baeomycesic acid-10.0
Homo sapiens, Enrichr library LINCS L1000 Chem Pert

Set type: genes differentially expressed after treatment with a drug or compound
Resource: https://clue.io/

Up-regulated or higher (75):
- IGHMBP2 (immunoglobulin mu DNA binding protein 2)
- IFNAR1 (interferon alpha and beta receptor subunit 1)
- KAZN (kazrin, periplakin interacting protein)
- PCNA (proliferating cell nuclear antigen)
- ATP1B1 (ATPase Na+/K+ transporting subunit beta 1)
- MAP2K7 (mitogen-activated protein kinase kinase 7)
- PRPF18 (pre-mRNA processing factor 18)
- PHKA1 (phosphorylase kinase regulatory subunit alpha 1)
- JMJD7 (jumonji domain containing 7)
- CPD (carboxypeptidase D)
- CHAC1 (ChaC glutathione specific gamma-glutamylcyclotransferase 1)
- LRP3 (LDL receptor related protein 3)
- P2RY13 (purinergic receptor P2Y13)
- TAFAZZIN (tafazzin, phospholipid-lysophospholipid transacylase)
- UBR7 (ubiquitin protein ligase E3 component n-recognin 7)
- ITCH (itchy E3 ubiquitin protein ligase)
- NPR1 (natriuretic peptide receptor 1)
- HLA-DRA (major histocompatibility complex, class II, DR alpha)
- ETS1 (ETS proto-oncogene 1, transcription factor)
- CEP76 (centrosomal protein 76)
- HUNK (hormonally up-regulated Neu-associated kinase)
- HACL2 (2-hydroxyacyl-CoA lyase 2)
- KRT4 (keratin 4)
- PRL (prolactin)
- LONP2 (lon peptidase 2, peroxisomal)
- APMAP (adipocyte plasma membrane associated protein)
- MLEC (malectin)
- ENPP1 (ectonucleotide pyrophosphatase/phosphodiesterase 1)
- NPAS2 (neuronal PAS domain protein 2)
- MYO1F (myosin IF)
- PAX4 (paired box 4)
- ELOVL6 (ELOVL fatty acid elongase 6)
- LIMCH1 (LIM and calponin homology domains 1)
- RBKS (ribokinase)
- HTR5A (5-hydroxytryptamine receptor 5A)
- TAPBPL (TAP binding protein like)
- WASHC4 (WASH complex subunit 4)
- GRIN1 (glutamate ionotropic receptor NMDA type subunit 1)
- PTMA (prothymosin alpha)
- EXT1 (exostosin glycosyltransferase 1)
- PLCE1 (phospholipase C epsilon 1)
- TNFAIP8 (TNF alpha induced protein 8)
- BNIP3 (BCL2 interacting protein 3)
- KCNQ1 (potassium voltage-gated channel subfamily Q member 1)
- DYNC1LI2 (dynein cytoplasmic 1 light intermediate chain 2)
- CDC14B (cell division cycle 14B)
- JPT2 (Jupiter microtubule associated homolog 2)
- NSUN6 (NOP2/Sun RNA methyltransferase 6)
- ITGB1BP1 (integrin subunit beta 1 binding protein 1)
- LMX1B (LIM homeobox transcription factor 1 beta)
- PCBD1 (pterin-4 alpha-carbinolamine dehydratase 1)
- ALDOA (aldolase, fructose-bisphosphate A)
- RPAIN (RPA interacting protein)
- GMNN (geminin DNA replication inhibitor)
- IL16 (interleukin 16)
- CLEC1B (C-type lectin domain family 1 member B)
- IDUA (alpha-L-iduronidase)
- TMEM230 (transmembrane protein 230)
- MOG (myelin oligodendrocyte glycoprotein)
- RREB1 (ras responsive element binding protein 1)
- PGAM1 (phosphoglycerate mutase 1)
- OR10J1 (olfactory receptor family 10 subfamily J member 1)
- YME1L1 (YME1 like 1 ATPase)
- WSB1 (WD repeat and SOCS box containing 1)
- ARID4B (AT-rich interaction domain 4B)
- CCDC30 (coiled-coil domain containing 30)
- DNAJB4 (DnaJ heat shock protein family (Hsp40) member B4)
- IGFALS (insulin like growth factor binding protein acid labile subunit)
- CYP2E1 (cytochrome P450 family 2 subfamily E member 1)
- SMC3 (structural maintenance of chromosomes 3)
- TAF4 (TATA-box binding protein associated factor 4)
- H2BC8 (H2B clustered histone 8)
- BAG3 (BAG cochaperone 3)
- IGF1R (insulin like growth factor 1 receptor)
- CTNNAL1 (catenin alpha like 1)

Down-regulated or lower (50):
AP3S2, BABAM2, PRKAR1A, ARHGAP32, APOE, CIB2, BBX, ETHE1, EDAR, C6orf62, FNDC4, ATXN7L1, PRKAR1B, TNFRSF11B, NTRK2, BCL7A, ALPL, CPS1, DHRS2, HCG4, CEP85, GFPT1, CCDC33, PPP1R17, SGCB,
RPL39L, NOP14-AS1, GGA2, ARPC4, CSH1, RNPS1, EHMT1, CCDC40, ARHGAP33, CRYAB, PPIG, ASAP3, IKBKB, APRT, CD33, HBB, DOT1L, CD69, CLDN7, ABCA5, CAPRIN1, CPS1-IT1, E2F4, DEPDC5, CAPNS1
